Set: CPC006 A375 6H-b675700.cdx-0.04
Species: Homo sapiens
Database: Enrichr library LINCS L1000 Chem Pert
Set type: genes differentially expressed after treatment with a drug or compound
Resource: https://clue.io/

Up-regulated or higher (55):
CDH3, SYNGR3, HSP90B1, MELK, STIMATE, GRID2, COG7, DNAH9, AURKA, MLN, BATF, STXBP2, COPZ2, PRX, CALM3, PTK2B, MAIP1, MTHFD2, ARL4A, CACNA1G, ELAVL2, CNTN1, APOE, RFC2, HSPH1,
AP2S1, HES1, PKP3, FOXC2, VWA7, CCL25, DDX28, DICER1, ELAC2, CDHR1, EPOR, MNAT1, ADCYAP1, ZNF586, ENC1, CIAO3, IGHM, ST8SIA2, KDM4A, BSPRY, UBE2C, AKAP9, RITA1, ADH5, NREP,
ASRGL1, HNF4G, C2CD5, CYP1A2, PHGDH

Down-regulated or lower (55):
BCLAF1 EYA2 ZRSR2 ZYX CADM4 DRD1 FDFT1 CD3E ZSCAN16 ATF7IP AICDA RAC2 ADAMTS7 BHMT EGFR FAM149B1 DPT ALDH6A1 EHMT1 PCM1 ALG12 H4C4 AKT1 HROB ZSCAN12
CHRNA4 HLA-DMA GRM5 CDC14A CSPG4 ADO ZZEF1 ZPBP CCL5 ZNF839 BLNK CD27 ATP2B1 ARHGAP25 EBP RUVBL1 BNC1 BLOC1S1 HTR5A PTPN21 RPN1 LPGAT1 LINC01565 PTPN1 RBM6
POP4 CACNB1 AP1S1 HIPK3 EIF2B3
